# Germline Pkm2 Distress Hepatocellular GSE79535 1

Organism: Mus musculus
Source: Enrichr library RNAseq Automatic GEO Signatures Mouse
Set type: genes differentially expressed between conditions of a GEO RNA-seq study

Up-regulated or higher (250):
Mxi1, Colec10, Gm3375, E2f2, Msh3, Gm7019, Gm5869, Dsc2, Tex12, Fam110b, Cyp3a25, Inca1, Ppp1r3c, Mtm1, Rnf43, Gm11331, Arhgap23, Loxl4, Gm5977, Gm14150, Bmyc, GM21967, Ltbp1, Slc17a1, Bhlhe40,
Hpgd, Kcp, Hao2, Gm13410, Selenoi, Fam149a, Hrk, Rnf26rt, Gba2, 3110070M22Rik, Tmsb15b1, Rnd1, Fgfr3, Gm2163, Rpl3-ps1, Adh6b, Tmt1a3, Cyp2c53-ps, Enpp2, Sco2, Gm8203, Wdfy1, Gm29718, Gm6733, Slc25a48,
Plcl2, Plcg1, Unc5c, Tln2, Slc1a4, Asb18, Haghl, Gm11942, Gm7281, Slc25a40, Magix, Ugt1a10, Asb13, Tuba4a, Orc5, Gm13394, Dhx33, Insig2, Apol7a, Tmt1a2, Ehbp1, Wdr6, Lect2, Cc2d2a, Cyp1a1,
Npr3, Ca1, Slc22a29, Ppcdc, Enpp1, Cd209b, Npr2, Akr1c20, Fignl2, Adgra3, Dpy19l3, Mug1, Ppp2r3a, Gm6072, Serpina6, Lgr5, Foxo3, H2bc13, Rmdn2, Ubc, Gm5620, Pou6f1, Sesn1, Nlrx1, Nudcd3,
Mims1, Ca8, Wwox, Nox4, Arhgap11a, Il18, Emc1, Gbp2b, 9330159F19Rik, Fzd8, Carmil1, Mocs1, Gclc, Tenm3, Arrdc2, Gm8730, Tpmt, Gm5900, Mid1ip1, Nt5e, Hsf4, Dcun1d4, Pttg1, Atp8b4, Gm2427,
Slc19a2, Mcm6, Coro7, Ppp2r5e, Klhl5, Sirt7, Klc2, Slc38a11, Adra1b, Spry4, Tgfa, Fbxw9, Cyp1a2, Mta3, Znf41-ps, Unc93a, Sult2a7, Pced1b, Esrrg, H2bc12, Cyp3a59, Ube2d-ps, Zfp429, Pls3, Nfix,
Map3k15, Tmem63b, Hsd11b1, Arhgef9, Gm10076, AC152063.15, Prkdc, Ccdc162, AI464131, Hsd3b7, Poldip3, Gm7887, Myrf, Ide, Gm8750, H2bc11, Tert, Erbb4, Glt28d2, Cc2d2b, Adarb2, Galt, Dhrs7l, Dsp, Kat2b,
Txnrd3, Lrtm1, Ell3, Tjp3, Dusp14, 4930579F01Rik, Spopl, Lrrk1, Slc26a4, 4921513D11RIK, Afm, Teddm1b, Stx1b, Ccdc171, Srebf1, Coq8a, Mapk15, Pkhd1, Limd2, Gm17383, Dll1, Kpna2, Dock8, Nqo1, Zranb3,
Sorl1, Gm18360, Ethe1, Zfp36, Rdh9, Adora1, Hmgcs1, Siral2, Ptbp2, Slc1a2, Kansl2-ps, Slc35h1, Rgn, Cyp2c55, Adamts7, Atp8b5, Tmem267, Mfsd12, Herc3, Pde4b, Nr0b2, Pwwp4c, Zfp992, Zfand4, Snrpn,
Smad3, C1ql3, Ugt2b35, Ccm2l, Ark2c, Rps2-ps6, Zfp993, Ephb4, Insig1, AC139131.1, Pigk, Slc39a4, Tymp, Gm6767, Osbpl8, Wdr72, Gm31520, Impg2, Rcan2, Tmem141, Pcdh11x, Cyp2c29, Syt1, Gm15653, Pde1a

Down-regulated or lower (250):
1810062G17Rik, 2010003K11Rik, Abcg3, Abhd2, Ahsa1, Akr1c19, Angptl4, Apobec3, Aqp4, Por, Arhgap25, Arhgef18, Arl10, Arl2bp, Armcx4, Arsg, As3mt, Asic1, Atf5, Atg16l2, B4galt6, Bbs10, BC068281, Bcl2a1b, Bhlha15,
Bik, Btnl9, C1qa, C1qb, C1qc, Ca11, Camk2b, Ccdc8, Cd24a, Cd276, Cd3g, Cd44, Cd63, Cd68, Cda, Cep85, Cfap100, Cgref1, Chd9, Cimap1b, Clec4a1, Clec4a2, Cnbd2, Coa4, Colgalt2,
Creld1, Csad, Csf1, Ctif, Cx3cl1, Cxcl16, Cyba, Cyp21a1, Dact1, Dennd3, Dipk2a, Dusp8, E030018B13Rik, E2f8, Eif4ebp3, Elmod3, Fabp4, Fabp5, Fam187b, Fam47e, Fbxo31, Fcgr3, Fkbp11, Fkbp5, Fpr1,
Galnt6, Gimap6, Gm10123, Gm10221, Gm10240, Gm10335, Gm12191, Gm13370, Gm13597, Gm29609, Gm38317, Gm4366, Gm5345, Gm7656, Gm8941, Grn, Grtp1, Gsta1, Gsta5, Gtf2b, Gzma, H1f2, Havcr2, Hck, Hhex,
Hikeshi, Hmox1, Hsf2bp, Hspa8, Hspb1, Hspe1, Hykk, Ighv1-18, Igkv3-2, Il10rb, Il1rn, Irak3, Irak4, Itgam, Jak3, Kctd21, Klrb1c, Laptm5, Lck, Lcp2, Lgals4, Lima1, Lrrc25, Lsp1, Ly86,
Map3k6, Marcksl1-ps4, Mat2a, Mcam, Me2, Me3, Mical1, Miga1, Mmp9, Ms4a4c, Ms4a6c, Ms4a7, Msrb3, Mt1, Mtmr11, Muc1, Mustn1, Myd88, Myl12b, Naif1, Ncbp2, Ncoa5, Nfkb2, Nfya, Nkg7,
Nnmt, Ear2, Nrg4, Nrros, Nxpe4, Ocstamp, Odc1, Olig1, Osmr, Parm1, Pdk3, Pglyrp2, Pirb, Pkm, Plcg2, Plet1, Plin2, Plpp2, Plscr1, Pou2f2, Ppid, Ppp2r1b, Prkcz, Prr15l, Prxl2a,
Prxl2c, Rab27a, Ralgps2, Rap2b, Rhoc, Rnf122, Rpl10, Rpl10a-ps1, Rpl17-ps8, Rpl3, Rps3a1, Rps4l, Rps7, Rras, Rtp3, Rundc3a, Runx3, Sacs, Sat1, Serinc3, Sfi1, Sh3bp4, Siglece, Sirpa, Slc16a6,
Slc22a5, Slc25a30, Slc2a3, Slc35d2, Slc41a3, Spg21, Spi1, Srd5a1, Sstr2, St3gal3, Stap2, Synj2, Synpo, Syt11, Tbc1d30, Tbc1d9, Tbl1xr1, Tchh, Tgfbr2, Thap2, Tlr1, Tmc7, Tmem120a, Tmem19, Tmem243,
Tmprss4, Tmsb4x, Tor3a, Trappc4, Treml4, Trim25, Trpm4, Tsc22d4, Tssc4, Ttc38, Ttc39a, Ttll8, Txnl4a, Tyrobp, Ucp2, Unc13b, Unc79, Usf2-ps1, Wfdc17, Zfp457, Zfp672, Zfp696, Zfp788, Zfp810, Zfp9

Study: GSE79535
